Gene set: Alveolar Injury Regeneration Abca3 GSE103506 1
Species: Mus musculus
Database: Enrichr library RNAseq Automatic GEO Signatures Mouse
Study: GSE103506
Set type: genes differentially expressed between conditions of a GEO RNA-seq study

Up-regulated or higher (250):
1700034J05Rik, Abcd3, Abhd2, Acot7, Acoxl, Adarb1, Adcy2, Adcy6, Adra1a, Agpat2, Anpep, Apoc1, Arap2, Arf6, Arg1, Arhgdib, Atp11a, Atp1a2, Atp1b3, Atp2a2, Atp6v0a4, Atp6v0c-ps2, Atp6v1c2, Atp6v1g1, Atp6v1g3,
Atp8a1, AU021092, Bhlha15, Bmp1, Bsg, Btnl2, C3, C5ar2, C6, Cacna1d, Cass4, Ccdc141, Cdh3, Cdo1, Chi3l1, Chst1, Cisd3, Cited2, Cldn1, Cldn2, Cmklr1, Col18a1, Col1a1, Cpa3, Cpz,
Crat, Crip1, Scp2, Ctxnd1, Cutal, D6Ertd527e, Ddx39b, Dipk1b, Dmtn, Dpep1, Dpp9, Edf1, Ehd3, Lbp, Elovl1, Etv5, F7, Fam117a, Fam53a, Fat2, Fgf11, Fgf7, Fhdc1, Fkbp2, Fn1,
Fnbp1, Fxyd1, Gadd45g, Galnt13, Gc, Ggt5, Gja5, Gjb3, Gjb6, Gm10263, Gm12258, Gm2897, Gm6645, Gm9847, Gpd1, Gpm6b, Gpr108, Gpr35, Gpx3, Gstt1, Gucy1b1, Gulp1, Gypc, H1f4, H2-DMa,
H2-Ea, H2-Q1, H2-T11-ps, H6pd, Hc, Hdc, Hepacam, Hes2, Hsd17b10, Hsp90b1, Hspb1, Hycc2, Hykk, Dap, Id2, Ift20, Il33, Inmt, Inpp5b, Ints9, Isyna1, Itga7, Itih4, Itm2a, Kbtbd11,
Kcna2, Kcne2, Klk13, Lamp3, Lbh, Lcn2, Lonp2, Lrg1, Lrp2, Lrp5, Lrrc4b, Lrrc73, Ltbp4, Lyz2, Mal, Matcap2, Mcfd2, Mcm8, Mesp2, Mief2, Mlc1, Mmd, Mtss1, Muc1, Mylk,
Napsa, Ndufa12-ps, Ndufc1, Nemf, Nfe2l3, Nnat, Nox4, Npc2, Ogn, Oma1, Pcdh12, Pcdhgc3, Pcnt, Pcx, Pdgfra, Pdia4, Pdia6, Phka1, Pim1, Piwil4, Pon1, Ppp1r1b, Prcd, Prelp, Prkg2,
Prnp, Proz, Prrg3, Ptger3, Ptges, Ptgs1, Ptprf, Rasl11a, Rbm46, Rbm47, Rbpjl, Rerg, Ret, Retsat, Rftn2, Rnaset2a, Rnf144a, Rps18-ps5, Rps18-ps6, Rundc3b, S100a11, Scgb1c1, Sema4a, Septin4, Serpine2,
Sfmbt2, Sfta2, Slc13a3, Slc26a9, Slc31a1, Slc34a2, Slc5a1, Slc7a8, Smim1, Sms-ps, Soat1, Sorcs2, Xdh, Spon1, Spred3, St6galnac4, Steap4, Sting1, Ston1, Sult1a1, Syt17, Szt2, Taok3, Tbx4, Tgoln1,
Tmc8, Tmem167b, Tmem178, Tmem181a, Tmem243, Tmem268, Tmem50b, Tnfaip2, Tomm6, Tril, Trim36, Tspan9, Tst, Ttc38, Tuba8, Usp33, Usp49, Usp8, Vegfd, Vgll3, Wdr46, Wdr91, Yipf3, Zfp385a, Zmat4

Down-regulated or lower (250):
4833420G17Rik, 4930523C07Rik, 4930533K18Rik, Abhd17c, Acsl3, Adam7, Adgrg4, Adora1, Adrb1, Agmo, Ahnak, Akap13, Akap19, Akap5, Akr1c14, Aldh3b3, Amigo1, Ankrd10, Anxa1, Anxa11, Anxa3, Anxa5, Areg, Arhgap15, Arhgef26,
Arl4c, Atxn1, Bdnf, Bend5, Bhlhe40, Btbd9, Btg3, Cadps2, Ccdc190, Cd44, Cep126, Chd7, Chml, Chrnb4, Cish, Clic5, Cln5, Cnksr2, Col12a1, Coq10b, Crlf3, Cthrc1, Ctnna1, Cxcl16, Cyb5a,
Cyp2b10, Cyp4f13, Cystm1, Dclk1, Dnah9, Dnajb1, Dnm3, Doc2g, Dock9, Dusp8, Egr2, Emid1, Emp1, Epha7, Esm1, Exph5, F2r, F2rl1, Fabp5, Fam167a, Fam32a, Fat1, Fchsd2, Fhad1, Fn3k,
Foxp2, Fzd5, Gadd45gip1, Garnl3, Gclm, Gdnf, Gk, Glipr1, Glo1, GM10025, Gm10108, GM11518, Gm14584, Gm21778, Gm3055, Gm6166, Gsta1, Gstp1, H2-Eb1, H2-Q6, H2-Q7, H2-T22, H2-T23, H2-T24, H2bc24,
Hapln4, Hif1a, Hivep2, Hk2, Hmgcr, Hmgn3, Hnrnpa0, Hopx, Hpgds, Hsp90aa1, Hspa4l, Ifnlr1, Igf1r, Iqck, Itih1, Kcnk2, Klf6, Klhl21, Klhl23, Krt7, Krt8, Krt80, Lama3, Lamc2, Lgals3,
Lmo7, Lpin2, Lrp8, Lsm3, Lyset, Maff, Malt1, Manba, Map6, Marchf8, Mdn1, Mfsd11, Msantd2, Mt1, Naa12, Ndc1, Ndnf, Nfatc1, Nip7, Nipal1, Myc, Nr1d2, Nr3c2, Nras, Nrg1,
Ocln, Otud1, Padi4, Pard6b, Pcyt1b, Pgap6, Phlda1, Phospho1, Pi4k2b, Pilra, Pip4p1, Plet1, Plk2, Plxna1, Pmvk, Pogk, Ppp2r3a, Ppp3ca, Prmt2, Prps2, Ptgs2, Ptpre, Ptprj, Ptpro, Pxdc1,
Qki, Rab11fip1, Rab15, Rasal2, Rasd2, Rasgef1b, Rcan2, Rdm1, Rev1, Rin2, Rnaseh2b, Rps12l1, Rps18, Rps20, Rps27a, Rsph3a, Rsph4a, Rtkn2, Runx2, Scel, Scnn1g, Sco2, Selenoi, Sema3b, Sema3e,
Sema6d, Serpind1, Sesn3, Sfn, Sgpl1, Ska3, Slc16a7, Slc23a2, Slc25a25, Slc25a37, Slc26a2, Slc26a4, Slc44a2, Slc45a3, Slc7a11, Slc7a2, Snrpe, Spryd7, Srxn1, Ssh1, Swap70, Sytl5, Tagap1, Tbcel, Tcp11l1,
Tead1, Tes, Tfcp2l1, Thbs1, Thy1, Tirap, Tnfrsf12a, Tnfrsf21, Tnfrsf9, Tnip3, Tox, Tpm1, Tppp, Trmt61a, Tshb, Tspan8, Ttc9, Ttll7, Urb2, Vegfa, Vps37a, Wdr19, Wee1, Zc3h12c, Zfp955b
